CPC020 MCF7 24H-trichostatin a-10.0
Homo sapiens, Enrichr library LINCS L1000 Chem Pert

Set type: genes differentially expressed after treatment with a drug or compound
Resource: https://clue.io/

Up-regulated or higher (181):
DR1, CCNA1, CYP39A1, FAM234B, CRISP1, HS2ST1, CACNA1F, MPC2, ATP6V0A2, LOC145678, CHD5, UBQLN2, TEAD3, RABL6, BHMT2, EN2, COL1A1, CDKN2A, THRA, FBXO24, NEU2, CREBL2, PTPRC, CACNA1D, ZNF586,
CEP68, HAB1, ATRX, CIB2, DLGAP1, CFH, FSHB, CLPX, TBXA2R, CALU, MRPL12, DMTN, HCG4B, CLCN7, ULK2, ADAM17, COPS7B, CPNE3, PKP3, SPP1, GRN, DDX52, CARD8, LMX1B, CLU,
GNB1, TIMP2, BAP1, PLS1, CORO1A, CHERP, PPP6R1, ARHGEF18, NOX4, RAB3GAP2, ATP6V0A1, KCNF1, NCR3, CTSS, ASMTL, GTF2H3, CCND2, VWA7, CBFA2T2, CCNA2, IFT122, NOP14-AS1, GRIP2, ABR, PPP1R3D,
FZR1, CXCL10, CLASP2, ACAA2, NUP62, CAPN1, MIA2, EI24, WWC2, DCUN1D4, DAPK1, BCL7C, PTK2B, APBA1, DCTD, ARHGDIA, CCKBR, PAGR1, DHRS12, GALR2, EPHA3, NBR1, MAP3K4, LIG3, BTD,
KDM6A, CNPPD1, ELP4, ALDH3A2, APIP, ST6GALNAC2, NFIB, ETV2, AOX1, ENSA, APOE, ABCF3, ACAT2, FRS2, GP9, NPM1, P4HA2, FAS, ADCYAP1, CHRD, GSC2, GRM1, ZC3H7B, CTNNA1, PTPRF,
CHIT1, BIN3-IT1, MPIG6B, HFE, ADAM23, AMDHD2, GNAI3, PMVK, NOTCH1, TLR5, VCAM1, CA5BP1, DSG2, MEIS3P1, IGHM, CRH, H2AX, DPM2, MACF1, GHR, COPZ1, DKFZP434A062, APLP1, GRK6, TMEM156,
CCR9, RIPOR1, CA12, AURKA, MCOLN1, COPS8, CMPK1, GUCY1B2, ANGPTL2, ADAM22, DDAH1, MARF1, DPT, APLNR, NAXD, PID1, BEST2, CCDC144A, TCP10L3, SNHG20, APBB2, DNAJC16, CYP51A1, DST, PNP,
OSGIN1, CPNE6, ARHGAP28, PROM1, SLC17A7, AKR1C2

Down-regulated or lower (158):
AARSD1, AASDHPPT, ABHD4, ACTR5, ADAM5, ADCY1, ADCY2, ADD3, ADGRB1, ADGRE3, ADSL, AFF1, AGK, AKR1C1, ALDOA, ALDOC, AMD1, APAF1, APPBP2, ARAP2, ARHGAP25, ARHGAP35, ARL6IP4, ARPC5, ASAH1,
ASB1, ASMT, ASPN, ATP2A3, ATP2C1, ATP6V1D, ATP9A, ATXN7L1, B3GALT1, BABAM2, BAD, BAHD1, BCL6, BCLAF1, BLK, BMP4, BMP5, BMP7, BTN3A1, CALML3, CASP10, CCHCR1, CCNH, CCNT2, CD3G,
CD4, CD47, CD84, CDC14A, CDH18, CGA, CHD3, CLCA1, CLEC1B, CLINT1, CLTB, CNOT7, CNTN2, COA1, COBLL1, COL5A1, COPB2, CROCC, CRYBB1, CRYZ, CSPG5, CYP1A1, DAXX, DBP, DDOST,
DEGS1, DGCR6L, DIMT1, DMP1, DNAJC4, DSCC1, DSP, DTX3, DUSP3, DVL2, EBP, EFCAB14, EIF2AK1, ELK4, ELMO1, EPS8L3, EVI2B, FBLN2, FBRS, FBXO11, FRZB, FUBP1, GABRR2, GAR1, GCNT1,
GFI1B, GFPT1, GLOD4, GPR161, GUCY1A2, H2AC6, HLA-DMA, HLA-DRA, HMG20B, HOOK1, IARS2, IFFO1, INF2, JMJD6, JPT2, LINC01565, MNAT1, MOG, MSH6, MYL9, NALF2, NR3C1, NRIP1, NUSAP1, OXCT1,
P2RY13, P3H2, PDE4DIP, POLD4, POLG2, POLR1HASP, POP4, PRDX6, PRR15L, PUM2, RFX5, RPA3, SHB, SLF2, SMNDC1, STAT5B, TAF6, TCERG1, TMCO1, TOP2A, TPD52L2, TRAPPC6A, UBE2L6, URI1, USP14,
UTP25, ZC2HC1C, ZNF839, ZPBP, ZSCAN12, ZSCAN16, ZYX, ZZEF1
